Organism: Homo sapiens
Source: Harmonizome dataset Tahoe Therapeutics Tahoe 100M Perturbation Atlas
Set type: drug perturbation
Association: gene-drug perturbation associations by differential expression of gene following drug perturbation
Measurement: gene expression by RNA-seq

Increased expression (100):
EIF1, PLOD2, AKAP12, MYH9, PDE4D, SMOC1, SOD2, CXCL8, ABL2, PPP1R15A, HNRNPA2B1, RPL3, SPTBN1, HSPA5, SAMD4A, MCL1, HNRNPH1, PHLDB2, BRD2, ZSWIM6, IER3, YWHAZ, FAM107B, PM20D1, HNRNPA1,
USP36, ARIH1, ERRFI1, HSP90AB1, TPI1, ZFAND3, FNDC3B, DYNC1H1, BASP1, HSPA8, NEDD4L, RBM39, CYP24A1, HIVEP2, GBE1, THSD4, SRRM2, CRIM1, CALR, MACF1, GALNT2, EEF2, ELL2, ANGPTL4, HNRNPU,
SFTPA2, WAC, APP, RPL4, JUN, STC1, PDE10A, RPS2, IL6, MAP4K4, EXT1, TRIO, ARHGAP26, SPTAN1, PPP3CA, PLEC, CD55, EGFR, SFPQ, ADM, PPP6R3, SPAG9, YME1L1, ASPH, DSCAM,
NFAT5, ZC3HAV1, MYL6, UBR4, SIK3, ANKRD11, CYTH1, NFKB1, EIF4G2, ATP2B1, LAMC2, KDM3A, DSPP, DDX3X, NFE2L1, HYOU1, EEF1A1, SUPT6H, HSP90B1, TPM3, BNIP3L, NIPBL, IER2, DDX39B, WWOX

Decreased expression (100):
- GAPDH (glyceraldehyde-3-phosphate dehydrogenase)
- HSP90AA1 (heat shock protein 90 alpha family class A member 1)
- ERO1A (endoplasmic reticulum oxidoreductase 1 alpha)
- VIM (vimentin)
- TMSB10 (thymosin beta 10)
- FTL (ferritin light chain)
- FTH1 (ferritin heavy chain 1)
- IGF2 (insulin like growth factor 2)
- HMGA1 (high mobility group AT-hook 1)
- PFN1 (profilin 1)
- S100A6 (S100 calcium binding protein A6)
- NQO1 (NAD(P)H quinone dehydrogenase 1)
- CMIP (c-Maf inducing protein)
- CYP1B1 (cytochrome P450 family 1 subfamily B member 1)
- POTEF (POTE ankyrin domain family member F)
- RPLP0 (ribosomal protein lateral stalk subunit P0)
- TPM4 (tropomyosin 4)
- TFPI2 (tissue factor pathway inhibitor 2)
- TXNRD1 (thioredoxin reductase 1)
- GPRC5A (G protein-coupled receptor class C group 5 member A)
- TOP2A (DNA topoisomerase II alpha)
- TAGLN2 (transgelin 2)
- ERBIN (erbb2 interacting protein)
- CFDP1 (chromatin remodeling protein CFDP1)
- RTN4 (reticulon 4)
- EDIL3 (EGF like and discoidin domains 3)
- SCD (stearoyl-CoA desaturase)
- LANCL1 (LanC like glutathione S-transferase 1)
- SLC2A3 (solute carrier family 2 member 3)
- BABAM2 (BRISC and BRCA1 A complex member 2)
- TFPI (tissue factor pathway inhibitor)
- PITPNC1 (phosphatidylinositol transfer protein cytoplasmic 1)
- PTMA (prothymosin alpha)
- MAP1LC3B (microtubule associated protein 1 light chain 3 beta)
- CITED2 (Cbp/p300 interacting transactivator with ED-rich tail 2)
- IGFBP4 (insulin like growth factor binding protein 4)
- RPL19 (ribosomal protein L19)
- NUCKS1 (nuclear casein kinase and cyclin dependent kinase substrate 1)
- S100A10 (S100 calcium binding protein A10)
- ANKRD28 (ankyrin repeat domain 28)
- CYB5B (cytochrome b5 type B)
- TMEM123 (transmembrane protein 123)
- NCEH1 (neutral cholesterol ester hydrolase 1)
- ATP5F1B (ATP synthase F1 subunit beta)
- LGALS1 (galectin 1)
- SEMA3A (semaphorin 3A)
- PHLDA1 (pleckstrin homology like domain family A member 1)
- MIS18BP1 (MIS18 binding protein 1)
- RPS21 (ribosomal protein S21)
- TBC1D5 (TBC1 domain family member 5)
- RPLP1 (ribosomal protein lateral stalk subunit P1)
- CAPNS1 (calpain small subunit 1)
- ACTR2 (actin related protein 2)
- RPL30 (ribosomal protein L30)
- LDHB (lactate dehydrogenase B)
- VDAC1 (voltage dependent anion channel 1)
- RPS25 (ribosomal protein S25)
- STAT3 (signal transducer and activator of transcription 3)
- MAP3K2 (mitogen-activated protein kinase kinase kinase 2)
- RPS23 (ribosomal protein S23)
- TAF1D (TATA-box binding protein associated factor, RNA polymerase I subunit D)
- HDAC9 (histone deacetylase 9)
- PTPN12 (protein tyrosine phosphatase non-receptor type 12)
- ROBO2 (roundabout guidance receptor 2)
- RPL8 (ribosomal protein L8)
- ADGRG6 (adhesion G protein-coupled receptor G6)
- RPL36 (ribosomal protein L36)
- AK1 (adenylate kinase 1)
- MYADM (myeloid associated differentiation marker)
- GNAS (GNAS complex locus)
- YY1 (YY1 transcription factor)
- LYPLA1 (lysophospholipase 1)
- HMGCS1 (3-hydroxy-3-methylglutaryl-CoA synthase 1)
- PLS3 (plastin 3)
- HMGB1 (high mobility group box 1)
- ZMYND8 (zinc finger MYND-type containing 8)
- CD99 (CD99 molecule (Xg blood group))
- PABPC1 (poly(A) binding protein cytoplasmic 1)
- MYL12A (myosin light chain 12A)
- SLC25A6 (solute carrier family 25 member 6)
- EGR1 (early growth response 1)
- YBX1 (Y-box binding protein 1)
- NLN (neurolysin)
- FDPS (farnesyl diphosphate synthase)
- TUBA1B (tubulin alpha 1b)
- SERINC3 (serine incorporator 3)
- HSPB1 (heat shock protein family B (small) member 1)
- KIFC3 (kinesin family member C3)
- MBNL1 (muscleblind like splicing regulator 1)
- MORF4L1 (mortality factor 4 like 1)
- PAWR (pro-apoptotic WT1 regulator)
- USP34 (ubiquitin specific peptidase 34)
- RPS24 (ribosomal protein S24)
- DENND4A (DENN domain containing 4A)
- MFF (mitochondrial fission factor)
- RAI1 (retinoic acid induced 1)
- RPL35A (ribosomal protein L35a)
- NTN4 (netrin 4)
- GNAI1 (G protein subunit alpha i1)
- SEMA4B (semaphorin 4B)

Gene list: Anastrozole_NCI-H2030
Anastrozole perturbation in NCI-H2030 cell line (Tahoe Therapeutics)
